chlortalidone-7152
Homo sapiens, Enrichr library Old CMAP

Set type: genes differentially expressed after treatment with a drug or compound
Resource: http://www.broadinstitute.org/cmap/

Up-regulated or higher (100):
APLP2 ARAP2 ARHGDIA BABAM2 BAIAP2 BBS7 BIN1 C1S CDC42 CEMIP CEP162 CEP295 CNKSR1 CNPPD1 EFEMP1 EFNA3 EFNA5 EIF4G3 ETV1 EVI5 FAABTP FAIM FLI1 FUBP1 FZR1
GABPB1-IT1 GAMT GBF1 GGA2 GLDC GNAQ GOLGA8A GSTM1 H2AX HIVEP3 HLCS KIF5C KLF3 KRT6B LOC100129250 LOC100129503 LOC81691 MAPK7 MICAL1 MLH3 MOCS3 MPPE1 MTMR9 MVK NPM3
NR2C1 OGFOD2 OTULINL PARP3 PARVA PDE11A PDE4DIP PDK4 PEX26 PICALM PLCD1 PLK4 PLXNB1 PRICKLE3 PWAR5 RAC3 RAD23B RGS10 RTEL1 S100A11 SEC24D SEMA3F SLC16A7 SLC35A2 SLC67A1
SMC4 SMG7 SNAPC5 STAC SYNGR1 TAF5L TAT TBC1D8B TGFA TIMM8A TMC7 TRAPPC14 TRIM25 TRIP11 TRMT2A TTC12 UGT8 UTRN VCPIP1 VPS37A ZBTB7A ZMYM5 ZNF224 ZNF254 ZNF75D

Down-regulated or lower (100):
PPP3R1 SERPINI1 METTL8 TOP6BL MARCHF3 GID4 COG4 TBPL1 C1orf56 STK16 PLEKHA6 CHPF KATNBL1 NCS1 PAK6 DNAJC28 NME5 RSRC1 H2BC7 LY6E IFT54 RECQL4 SYTL2 C9orf40 CPA4
CBL CA5BP1 RBL1 HROB MAGEF1 ARID4A ERMAP C8ORF60 BRAF PWP2 LSR XPNPEP3 LHFPL6 BAK1 IFI35 LRRC37A3 FBXL6 PLA2G15 PPP1R13L PARD6A DPY19L2P2 MITF ZNF552 MAST3 NDRG4
SUZ12P1 CCDC88C ATG9A SIX1 LIG4 KMT5A ZNF770 LPAR6 HLA-J SPIDR NHERF1 PLEKHM2 LOC729806 TGFB3 MNX1 CDADC1 NXPH4 PLD2 VASP WDCP CCNJL CLCN5 NECTIN2 SNORA21 TDRD3
NID2 RNF7 JCAD BIRC3 ST3GAL5 RAB17 ZNF230 HYI EGLN2 SETD6 LOC171220 PACS1 SEMA3A MUC3B ASH1L SLC43A1 FBXL2 INCENP METTL25B PIM1 TBX19 PIGL TUBA3C WASF3 XAB2
